Gene list: BF-77-FT23_0.1uM
Species: Homo sapiens
Database: Harmonizome dataset NIBR DRUG-seq U2OS MoA Box Gene Expression Profiles
Description: Dose=0.1uM, trans-Ned 19, Nicotinic Acid Adenine Dinucleotide Phosphate (NAADP) Antagonists targeting TPCN1, TPCN2 (Novartis, 1427628)
Link: https://pubchem.ncbi.nlm.nih.gov/compound/1427628
Set type: drug perturbation
Association: gene-drug perturbation associations by differential expression of gene following drug perturbation
Measurement: gene expression by RNA-seq

Increased expression (1):
RPL28
